Gene list: BRD-A68065211_2-[(chloroacetyl)(3-chlorophenyl)amino]-N-cyclohexyl-2-pyridin-3-ylacetamide_VCAP_6.0_h_10.0_um
Species: Homo sapiens
Database: Harmonizome dataset LINCS L1000 CMAP Signatures of Differentially Expressed Genes for Small Molecules
Set type: small molecule perturbation
Association: gene-small molecule associations by differential expression of gene following small molecule perturbation
Measurement: gene expression by L1000 assay

Increased expression (61):
1060P11.3, ADA2, ADM, ALDOC, ATF3, BNIP3, BTG1, BTG2, CDKN1A, CHORDC1, CSRP2, DDIT3, DDIT4, DHCR7, DNAJB1, DNAJB4, DUSP1, FOXO3, GALNT6, HERPUD1, HLA-DQA1, HMGCS1, HMOX1, HSPA1A, HSPA6,
HSPA8, HSPD1, HSPH1, ID1, IDI1, IER5, IFRD1, IGKV1-5, IGKV4-1, INHBA, INSIG1, JMJD6, JUN, KDM3A, LDLR, ME1, MSMO1, MTHFD2, NEAT1, OSER1, P4HA2, PER1, PPP1R15A, PTN, RGS1,
SCG5, SEL1L3, SERPINH1, SLC7A11, SLC7A5, TNFAIP3, TUBB2A, TUBB2B, TXNRD1, VGLL4, ZFP36

Decreased expression (24):
ADCY1, ARL6IP5, HOPX, ERBB2, B3GNT1, DKK1, ACSL1, CAMK2N1, KIF20A, NAT1, GATA2, PPL, PRKCD, MYC, IGFBP1, ARHGAP29, RAB4A, CA12, APOD, NPY, GLRX, LGALS3, MGP, CLC
